CRCGN008_HEPG2_24H:O09
Homo sapiens, Harmonizome dataset Carcinogenome Chemical Perturbation Carcinogenicity Signatures

beta-carotene 5.05 um perturbation at 24 h in HEPG2 (Carcinogenome)

Set type: small molecule perturbation
Association: gene-small molecule perturbation associations by differential expression of gene following small molecule perturbation
Measurement: gene expression by L1000 assay

Increased expression (40):
- INPP4B (inositol polyphosphate-4-phosphatase type II B)
- ABCC5 (ATP binding cassette subfamily C member 5)
- RAB21 (RAB21, member RAS oncogene family)
- STK10 (serine/threonine kinase 10)
- ADRB2 (adrenoceptor beta 2)
- HERC6 (HECT and RLD domain containing E3 ubiquitin protein ligase family member 6)
- HLA-DMA (major histocompatibility complex, class II, DM alpha)
- CYCS (cytochrome c, somatic)
- LSR (lipolysis stimulated lipoprotein receptor)
- NOL3 (nucleolar protein 3)
- HLA-DRA (major histocompatibility complex, class II, DR alpha)
- CHN1 (chimerin 1)
- ARL4C (ARF like GTPase 4C)
- PRR15L (proline rich 15 like)
- ZNF589 (zinc finger protein 589)
- MAPKAPK2 (MAPK activated protein kinase 2)
- MOK (MOK protein kinase)
- ABHD4 (abhydrolase domain containing 4, N-acyl phospholipase B)
- TENT2 (terminal nucleotidyltransferase 2)
- JADE2 (jade family PHD finger 2)
- HEBP1 (heme binding protein 1)
- CLPX (caseinolytic mitochondrial matrix peptidase chaperone subunit X)
- MAMLD1 (mastermind like domain containing 1)
- PPIC (peptidylprolyl isomerase C)
- CCNF (cyclin F)
- STXBP1 (syntaxin binding protein 1)
- HLA-DRB3 (major histocompatibility complex, class II, DR beta 3)
- FKTN (fukutin)
- EPHA3 (EPH receptor A3)
- KAT6A (lysine acetyltransferase 6A)
- EBLN2 (endogenous Bornavirus like nucleoprotein 2)
- IKZF1 (IKAROS family zinc finger 1)
- UBE2A (ubiquitin conjugating enzyme E2 A)
- SLC2A4RG (SLC2A4 regulator)
- SACM1L (SAC1 like phosphatidylinositide phosphatase)
- DCUN1D4 (defective in cullin neddylation 1 domain containing 4)
- KLHL9 (kelch like family member 9)
- CD40 (CD40 molecule)
- VGLL4 (vestigial like family member 4)
- CDCA4 (cell division cycle associated 4)

Decreased expression (30):
CASP7 FAIM HACD3 LDHD TIMM9 ADI1 CCNB2 CPSF4 NT5DC2 PCNA AZGP1 GDF15 MAPK13 GALE CAB39 COG2 WASHC4 DDX3Y CRK RNF167 LRPAP1 SKIC2 PSRC1 IRF1 DNAJC15
BDKRB2 BUB1B GNB2 SMC3 PSMG1
